CPC013 HT29 6H-BRD-K83336168-10.0
Homo sapiens, Enrichr library LINCS L1000 Chem Pert

Set type: genes differentially expressed after treatment with a drug or compound
Resource: https://clue.io/

Up-regulated or higher (46):
ADH5, ALG12, APOE, ASPN, ATRAID, BBX, BCKDK, BMAL1, BSPRY, CCR3, CD44, CDC14A, CEP104, CILP, COL2A1, DICER1, DMAC2, DNAH9, DNAJC6, ETHE1, FBXO24, FHL2, FOXC2, GLO1, GRID2,
HEMK1, HLF, HNF4G, HSP90B1, HSPA1A, HSPH1, IGHM, LHCGR, NR0B1, NR0B2, NREP, ODR4, PAFAH1B3, PHGDH, PTGDR, PTK2B, RAB31, SPPL2B, SUV39H1, UTP14A, ZNF586

Down-regulated or lower (42):
ACTL7A, AHCYL2, AMDHD2, ARHGAP35, ARID5B, AURKA, BID, BMP15, CARMIL1, CGREF1, CH25H, COX7A2, CTSD, CXCL9, DCAF8, DR1, FAM149B1, GGA2, HOXD10, HTT, ITGBL1, KIF5B, KRT31, L1CAM, L1TD1,
MYDGF, NOS3, NPM1, NPM3, NUBP2, PTPRO, RABEPK, RTF2, SATB1, SMNDC1, SPAG7, TGFBR2, TLE6, TMCO1, TRAM2, USP6NL, ZNF83
